Organism: Homo sapiens
Source: Harmonizome dataset LINCS L1000 CMAP CRISPR Knockout Consensus Signatures
Set type: gene perturbation
Association: gene-gene associations by differential expression of gene A following perturbation of gene B
Measurement: gene expression by L1000 assay

Increased expression (249):
PITX3, TSPAN8, XIC, WASHC4, RAMP1, LOXL1, AKAP12, MFAP5, COMP, SRPX, MAPK13, CRABP1, CILP, RGS4, CEP15, CHP1, RTN2, RGL1, PCOLCE, PLAU, WT1, GAS1, MCOLN1, LGALS3BP, PEG3,
APOD, CHAC1, ALDH1A2, AOC1, TRIB2, IFI6, MXRA8, LSM5, IRS2, SMC1A, SEMA4C, COL5A1, PTN, CYP1B1, THBS4, PENK, CXCL12, TMEM176B, SCG5, DCN, ABAT, SLC5A6, TSPYL5, OLFML3, PDGFRA,
LPIN1, MEN1, TUBB2A, MAN1C1, STMN2, NFKBIE, IGFBP4, IFIT3, ISG15, PDGFD, TMEM158, CRISPLD2, DNAJA3, ARID4A, NR2F2, SUPV3L1, PRSS3, COL6A2, TNFAIP6, PLIN2, ANK2, CCT2, CCL4, SOX9, PDLIM4,
MAFB, BAG3, GAS7, COL6A3, OGN, REG1A, ZCCHC24, TYMS, G0S2, REG3A, CNN3, IFRD2, SV2C, RNASE1, HERC5, SPATA20, TUBB2B, GPR183, SLC7A8, ZEB2, PDGFRL, TCN1, TFPI, FUT8, IGF2BP2,
AP2A2, HSPA1A, DAPK1, TMEM176A, CLPX, NINJ2, EEF1A2, A2M, RUNX1, GSN, PNMA2, ISLR, FSTL1, ETV5, MPP1, SFRP4, GOLM1, NEFH, MXRA5, SACS, PLBD1, MT1M, MFAP4, MMP7, TPST1,
GAP43, CD248, CAB39, GALNT1, RSAD2, DDR2, CRABP2, IL13RA2, LPAR1, SLC7A1, SHOX2, MDM2, TARP, SLC75A1, TARS1, NID2, IFI27, GARS1, AMDHD2, CCL8, NMU, LAMP1, MYO1C, IFITM2, LRRC17,
COLEC12, LGALS3, SLC43A3, SERPING1, RCAN1, GDF15, AREG, CELF2, RRM2, AEBP1, BAMBI, RNF144A, NEFM, EPS8, SIGLEC1, ASPM, SPATS2L, LGR5, MYB, STEAP1, MCTP1, SORBS1, TTC39A, OLFML2B, AGRN,
MCM6, KAZN, TRIO, CXCL14, SYNJ1, GRB10, DYNLL1, CSRP1, RGS5, COL14A1, EREG, FAM171A1, CANT1, GMPR, OLFM4, NUSAP1, IGFBP1, ENPP1, ANXA4, PRUNE2, COL3A1, CAMK2B, PSTPIP2, WFS1, IL33R,
SAMSN1, PNMA8A, BIN1, PDIA3, RIPK2, GPX7, CTSG, DERA, CHFR, MS4A4A, P2RY14, F13A1, CALY, CD209, NSG1, MICB, H1-0, STK38, HDAC4, NIBAN1, ZBTB16, GREB1, FBLN1, CHI3L1, MELK,
ZNF593, AFF1, IFI44, AVIL, MX2, CCDC93, TBC1D9B, GABARAPL1, EMILIN1, MERTK, PMP22, C1orf54, VCAM1, SPINK1, PLK2, OAS3, ELOVL2, ZNF423, ACOT9, SPTBN1, PRC1, PKD1P1, DPYD, CLCN4

Decreased expression (249):
RPS4Y1, MAGEA3, S100A8, CSTA, CXADR, RGCC, KDM5D, SCGB1A1, AKR1C3, SEL1L3, EIF1AY, AKR1C2, AMIGO2, MAP7, PERP, KRT13, NEBL, AQP3, ADI1, MAGEA12, AKR1B10, ID1, LYZ, TCIM, KRT6A,
CLU, KYNU, PLK1, MEF2C, S100A2, TSPAN13, SLC1A1, SPRR3, ID3, CNPY3, SERPINB5, AKR1C1, UPK1B, SIK1, TBC1D9, SERPINA1, CRIP1, ANOS1, TNNC1, SFTPA2, TMEM14B, NEDD9, COL4A6, ZNF395, EZR,
CD52, DDX3Y, SLPI, ARPP19, TGFBI, VLDLR, IKBKE, GJA1, ADM, NPR3, GSTA1, CST1, ABCG1, STK10, EGLN3, POLE3, SPRR1B, ACOT13, SQLE, FZD5, FCN3, SFTPB, NQO1, CYB5A, IVNS1ABP,
C3, TP63, LY75, CADM1, RNH1, CYP4B1, KRT5, LIMCH1, TTN, KRT17, TPM4, CLIC3, UXT, SLC26A2, SLC47A1, ADAM28, WNT5A, YME1L1, NDNF, NVL, JCHAIN, P3H2, CLCA4, KRT23, SFTPD,
RAB25, TRAM1, MAP2K6, MAP3K7CL, PTHLH, WIF1, GPRC5A, MSMO1, LBH, CDK14, PPP1R3C, CCDC85B, CELSR1, MAGEA1, HSDL2, CDH13, LRRC1, TMEM243, SPINK5, KRT14, CTSS, COL4A5, TOB1, HOPX, PTGS2,
CARMIL1, NXN, BCL11A, HLA-DMB, PIP, ALDH5A1, HPGD, PPBP, CAST, TSPAN12, SCGB2A1, GCLC, TDP2, MPZL2, EPHA2, MIR22HG, SFTPC, PNN, ITGA3, CALML3, USP9Y, NUAK1, GPC1, BLNK, PJA2,
UCP2, VIPR1, CAV2, KLF6, CXCL5, DDHD2, GLTP, JUNB, RHCG, FRZB, SLC14A1, CHKB, NKX3-1, TXNIP, TMEM45A, CLCA2, NR4A2, DAAM1, ZMYND8, HMGCS1, RPS6KA1, ADAMDEC1, KRT20, CD59, TINF2,
PSMD10, PYCARD, CCN2, BMP6, ANG, SCNN1B, KRT6B, TNS3, BTG2, CTSV, SORBS2, ANP32A, LOC105375355, PRPSAP2, UGT2B17, SERPINI1, COL4A3, ODC1, CEACAM1, ALOX5, GPR87, TSPAN6, GDI2, BHLHE41, MOB4,
FGFBP1, PTK2, HLA-DRA, NOL3, CCR2, DLX5, THBD, SH3BGRL, TUFT1, DUOX1, SDC1, FOXG1, SERPINA6, PAX5, CA4, SLC39A8, RDX, MB, CD48, CSNK2A1, CP, PDE4B, ZNF185, GPX3, MBOAT2,
ITGA6, EYA2, SPATS2, MAP3K5, SLC2A1, CDS1, CDKN1A, CXCL9, ANKS1B, ENAH, TM9SF3, ZMYM2, KANK1, ARL5A, ERMP1, SINHCAF, PRDX1, PGRMC2, GSTO1, CYP3A5, E2F5, RSL24D1, PRAME, GGA2

Gene set: GGPS1
geranylgeranyl diphosphate synthase 1. This gene is a member of the prenyltransferase family and encodes a protein with geranylgeranyl diphosphate (GGPP) synthase activity. The enzyme catalyzes the synthesis of GGPP from farnesyl diphosphate and isopentenyl diphosphate. GGPP is an important molecule responsible for the C20-prenylation of proteins and for the regulation of a nuclear hormone receptor. Alternate transcriptional splice variants, both protein-coding and non-protein-coding, have been found for this gene. [provided by RefSeq, Sep 2010] (NCBI Entrez Gene Database, 9453)
Link: https://ncbi.nlm.nih.gov/gene/9453
